Organism: Homo sapiens
Source: CM4AI KOLF21J CRISPRi Gene Perturbation Atlas, Harmonizome

Up-regulated genes (499):
ABCC8, ACAN, ACBD3, ACBD4, ACMSD, ACSBG2, ADCY8, ADORA1, AFDN, AICDA, AKAP10, AKNAD1, AKR7L, ALK, ALOX15B, ANGPTL6, ANKRD23, ANKRD61, ANKRD7, ANKS4B, ANO4, ANTXR2, ANXA3, ANXA6, AP4B1,
ARGFX, ARL6IP5, ARL8A, ASXL3, ASZ1, ATAD3A, ATP13A4, ATP13A5, B3GNT8, BARD1, BARX1, BARX2, BATF2, BAZ2B, BNIPL, BRSK2, BST1, C12orf43, C19orf44, C1orf162, C1QL1, C21orf58, C2CD4D, C3orf70, C6orf118,
CAAP1, CACNA1A, CALCOCO1, CALCR, CALR3, CATSPERD, CATSPERH, CBFA2T3, CCDC40, CCDC68, CCER2, CCL5, CCN2, CD22, CD300A, CD7, CD70, CDC42EP5, CDK20, CFAP119, CFAP68, CFAP73, CFAP99, CFP, CHCHD3,
CHCT1, CHRND, CLEC2A, CLEC6A, CLTA, CNOT8, CNRIP1, CNTN2, CNTNAP5, COA8, COL2A1, COMMD9, COX6B2, CPO, CRYGB, CSDC2, CSNK2A2IP, CTAGE4, CTPS2, CTSD, CXCR4, CXXC5, CYP26B1, CYP2J2, CYP3A7,
CYP7B1, DCAF6, DCLK3, DEGS2, DIDO1, DLL4, DNAI2, DNAJC1, DNTTIP1, DPF3, DRICH1, DTYMK, DUSP28, E4F1, EARS2, EBI3, ECE1, EED, EFCAB3, EIF5B, ENTREP1, EPN3, ERN1, ERV3-1, ETFA,
EXOC3L1, FAM120A, FAM131C, FAM209A, FAM222A, FAM3B, FAM3D, FAM53C, FBRSL1, FBXL3, FBXO40, FBXW9, FEM1B, FGF18, FGL2, FMO1, FNDC1, FSCN3, FSD2, GABRA4, GABRB2, GABRR1, GALT, GCNT3, GET4,
GGTA1, GJB5, GLIPR2, GMCL2, GNG11, GOLGA6A, GPBP1L1, GPCPD1, GPR17, GPR34, GPR6, GPRASP3, GPX1, GREP1, GRHL2, GSDMA, GSTT2, H2BC14, HAS1, HAUS2, HCRT, HEATR9, HEPHL1, HLA-A, HOOK1,
HYAL3, ICE1, IDH3G, IDUA, IL15RA, IL17D, IL27RA, INHA, IREB2, IRF9, ISLR2, ITGB4, ITSN2, KCNIP1, KCNJ9, KCNN3, KCNQ5, KCTD10, KIF1B, KIF4A, KIF5A, KLHL34, KLHL8, KLK14, KLK15,
KLK3, KLRF1, KRR1, LAMB2, LASP1NB, LBHD1, LDB3, LGALS1, LGALS14, LMNB1, LONRF1, LOX, LRIG1, LRRC3, LRRC74B, LRRC8D, LRRIQ1, LRRIQ4, LRRK2, LYG2, LYPD5, MAOB, MAP1LC3C, MAP7D1, MAPT,
MAT1A, MBD5, MCCC2, MCOLN1, MDGA2, MECOM, MEIS2, MEP1B, MET, MIER2, MISFA, MMADHC, MORN5, MPPED1, MPV17, MPV17L, MROH6, MRPL17, MSH6, MST1, MST1R, MT1E, MT1G, MT1X, MT2A,
MUC20, MYBBP1A, MYBPHL, MYL11, MYZAP, NACAD, NANOS3, NAP1L5, NBEA, NCBP3, NCR1, NFATC1, NFATC3, NLRP3, NMUR1, NOP10, NPAS3, NPM3, NT5DC4, NTNG2, NUTM2A, NWD1, OC90, ODAPH, ODF2L,
OLIG2, OPA3, OPTC, OR14A2, OR2H2, OR3A2, OR52E8, OR6A2, ORAI1, ORC2, OTP, OTUD7B, P2RX2, P2RY2, PABPC1L, PACRG, PANX1, PAX6, PAX9, PCDH7, PCDHAC1, PCDHB4, PDLIM7, PDS5B, PEX1,
PFKFB4, PGAM2, PHF21A, PIAS1, PIGU, PIN4, PLA2G2A, PLAC8, PLCH1, PLEKHA8, PLRG1, PMEPA1, POFUT3, POLA1, POLR2L, POM121L2, POTEJ, POU4F1, PPP1R12A, PPP1R27, PRCD, PRDM2, PRDM4, PRG2, PRMT7,
PRR29, PRRG2, PSAP, PSTPIP2, PTEN, PTTG1IP, R3HDM4, RAB3GAP2, RABEP2, RAG2, RASA4B, RASAL3, RASL10A, RASSF5, RBM26, RCN3, RELCH, RESF1, RHEB, RHOJ, RNASE4, RNASEH1, RNF146, RNF183, RNF222,
ROCK1, RPS6KA1, RRAGB, RRP12, RSPH1, RSPH14, RTN4, RWDD1, RXRA, SART3, SCAF1, SCGB2B2, SCNN1B, SCYL2, SDR42E1, SEC14L6, SEC23B, SEC24C, SEMA3G, SERPINB8, SFPQ, SFRP4, SFTA2, SFXN1, SFXN2,
SHOX2, SHPK, SIK1, SIM2, SIRAL1, SIRT1, SKA1, SKIL, SLC12A8, SLC12A9, SLC1A2, SLC22A11, SLC22A9, SLC26A8, SLC29A4, SLC2A10, SLC2A14, SLC2A2, SLC35A3, SLC35B3, SLC35G2, SLC6A8, SLC7A2, SLC7A9, SLC9A5,
SLC9A9, SMAD7, SMAGP, SMIM17, SMIM45, SMIM8, SNAI2, SNF8, SOCS7, SOD2, SP100, SPACA9, SPAG4, SPEF2, SPEM1, SPINK9, SRPX, SSBP4, SULT1C2, SULT6B1, SUMO3, SUSD2, SZRD1, TAB2, TAC3,
TALDO1, TAPBPL, TAS2R46, TBC1D24, TDRD1, TEAD3, TEKT5, THADA, THSD1, TLNRD1, TLR3, TLX2, TM4SF20, TMEM116, TMEM126B, TMEM255A, TMEM260, TMEM271, TNFRSF18, TNS2, TOM1L2, TRIM36, TRIM64B, TRIR, TRMT61A,
TRNAU1AP, TSPAN32, TTC16, TTC17, TTC22, TTC4, TULP2, UBE2O, UBXN10, UNC93A, UQCRB, USP27X, USP53, UTS2R, VAPA, VPREB3, VPS11, WDR44, WFDC8, WRN, WTAP, WWTR1, XPNPEP1, ZBTB45, ZBTB47,
ZCCHC10, ZDHHC24, ZFP28, ZFP36L1, ZHX1, ZMAT3, ZNF160, ZNF230, ZNF239, ZNF286A, ZNF30, ZNF441, ZNF462, ZNF562, ZNF629, ZNF649, ZNF653, ZNF721, ZNF747, ZNF750, ZNF831, ZNF843, ZNFX1, ZPBP

Silenced gene: NDUFA1
